Gene set: HNRNPM
Species: Homo sapiens
Database: Harmonizome dataset LINCS L1000 CMAP CRISPR Knockout Consensus Signatures
Description: heterogeneous nuclear ribonucleoprotein M. This gene belongs to the subfamily of ubiquitously expressed heterogeneous nuclear ribonucleoproteins (hnRNPs). The hnRNPs are RNA binding proteins and they complex with heterogeneous nuclear RNA (hnRNA). These proteins are associated with pre-mRNAs in the nucleus and appear to influence pre-mRNA processing and other aspects of mRNA metabolism and transport. While all of the hnRNPs are present in the nucleus, some seem to shuttle between the nucleus and the cytoplasm. The hnRNP proteins have distinct nucleic acid binding properties. The protein encoded by this gene has three repeats of quasi-RRM domains that bind to RNAs. This protein also constitutes a monomer of the N-acetylglucosamine-specific receptor which is postulated to trigger selective recycling of immature GlcNAc-bearing thyroglobulin molecules. Alternative splicing results in multiple transcript variants. [provided by RefSeq, Aug 2011] (NCBI Entrez Gene Database, 4670)
Link: https://ncbi.nlm.nih.gov/gene/4670
Set type: gene perturbation
Association: gene-gene associations by differential expression of gene A following perturbation of gene B
Measurement: gene expression by L1000 assay

Increased expression (248):
ASS1, HSPB1, SLPI, AKR1B10, MAGEA3, KRT19, MT1X, CA12, F2RL1, DKK1, GCNT3, CXCL8, RND3, CRYAB, VNN1, ZBED2, RBM34, SGCE, TM4SF1, KLF6, ID3, S100A9, NPIPB3, VSIG4, ID1,
CCN2, FCGBP, CLEC3B, GUSBP3, ADM, TEX10, EIF5A, FHL1, PROM1, PEG10, COG7, SERPINB2, ACKR3, ZNF721, TSPAN7, NUPR1, GPX3, CCNA2, POLR2D, LAMB1, PLS3, CFD, EIF2S3, TNNT1, KRT23,
KYNU, CREB3L2, S100A8, F3, NEFM, FGFBP1, HMGCS1, IL18, RRAGD, S100A14, ANXA1, PEG3, CLIC5, MT1G, H2BC5, ANGPT1, MT1E, CAV2, ATP8B1, KRT14, ADGRG6, TIMM22, IFI6, CNOT4, PTGER4,
S100P, ZNF652, SLC2A5, MEF2C, GSTM3, BLNK, ASXL2, MT1H, ARHGAP29, CLU, APOH, NEAT1, CASP2, KRT13, CYP3A5, LXN, PLK2, MAGEA12, ABAT, NT5E, MT1HL1, PERP, GADD45A, LCN2, MIR22HG,
ZNF665, ATP6V1D, HSPB8, PAPSS2, TRIM29, SH3TC1, ZNF160, CLTB, SDC4, EFNA1, SULT1C2, SLC38A1, FABP4, SLN, ADIRF, GDPD3, ASPH, MID1, MYOF, SGK1, MT1F, SLC26A2, CLDN7, ABLIM1, CAV1,
DUSP11, ZNF91, GSTA1, ECM1, MATN2, RAB1A, MRPS31, CRABP1, S100A10, EMP1, PUDP, TP53I3, HILPDA, TMT1A, EXOSC4, TFRC, INHBB, SPRR1A, CP, H1-2, XRCC2, HSD11B2, COL2A1, TPD52L1, OGA,
DMTF1, PCOLCE2, THBS2, HSPA1A, TUFT1, MECOM, DNAJB9, INAVA, KLF4, MGLL, ZNF611, MT2A, GULP1, IGF1R, FDX1, SNAI2, NRCAM, ID2, DDIT3, VAMP8, FABP5, TPPP3, PLA2G2A, CSTA, DSG3,
HK2, AKAP9, FN1, DHRS2, AOPEP, PPP1R3C, NT5C2, CLEC2B, PHLDA1, CEACAM7, MUC2, STATH, STAB1, RAB11FIP1, SCRG1, ALDH18A1, MAF, H2AC6, TAX1BP3, OPN3, UPP1, RTN2, KLK10, GINS4, MFAP5,
KRT6B, C14orf132, PRR11, MCL1, NOTCH1, PDLIM1, HSD17B2, TENM3, AREG, IFI27, SWAP70, RHCG, EPHA2, SSR3, ATP6V1C1, BMP2, FOSB, SQSTM1, FEZ1, HAUS2, NFATC3, HMOX1, S100A11, DAPP1, ALDH1A1,
SPRR2B, IGFBP5, KRT81, IKBKE, DIP2A, CD34, SERPINB5, SOWAHC, CSRP2, ATP6V1F, NDUFV2, LRRC37A3, IGF2BP3, NDRG1, ASAP2, AMOTL2, CFDP1, PRSS3, HBEGF, TFPI, GPRC5A, RNF128, PRPH

Decreased expression (250):
SRC, COPS7A, ADO, RPS4Y1, LGR5, FASN, LTF, HSD11B1, SLC5A6, TSPYL5, ACP3, LRIG1, TOX3, GZMK, PHB2, TARP, ZBTB18, NIBAN1, COL4A5, IL7R, ELOVL5, ABCC4, CIT, PLAT, CXCL9,
AMACR, CD8A, CST3, ENO2, EGR2, KLK2, GALNT7, PRF1, FOXM1, CADPS2, NEFH, QPCT, SORD, RAD23B, SPARC, IL2RB, GPC4, GANAB, PGC, AQP9, NKG7, PPM1H, SFTPA2, NR2F1, ELAPOR1,
SEMA4C, OGFOD3, CACNA2D2, NKX3-1, NUCB1, KLK3, CDH3, TNFAIP6, TRIB2, PLBD1, RAPSN, REG3A, DACH1, MYCL, FGFR1, COL1A1, PLSCR3, BCL2, BASP1, CCL5, SLCO1B3, PLEKHA5, IRS2, MSMB, AKR1B1,
CCNE2, CPS1, PRDX2, FMO5, CDC42EP4, STAT4, AGR2, CST7, FGR, DNAJA3, CTSK, SELL, ECHDC2, EPHA4, PTGES, COL3A1, SLC25A11, IDO1, CD1E, TPI1, MARCKSL1, CNTNAP2, CCR7, NSMF, APMAP,
MLPH, EIF4E, CCL19, CX3CR1, RERE, ARID4A, PRKDC, SEC14L2, IRX5, BHLHE41, PRMT1, TRAPPC3, HLA-DQA1, TCIM, NUSAP1, CUX2, SLC44A4, SLC4A4, ALDH1A2, STXBP2, KHSRP, DSC1, SERPINF1, BCAT2, WNT5A,
SLAMF7, CAMKK2, TGM2, UBE2S, DVL1, MLF2, NKX2-1, XPO7, HNMT, STK38L, GNLY, MAZ, UNC13B, ITGA4, SLC22A4, HNRNPUL1, CD320, LTBR, CCR2, MCM5, PER3, PSMD3, COL1A2, GZMB, ZFP36L1,
STEAP1, MNDA, SFTPB, AKAP7, RNF167, MTHFD1, OLFM4, CLGN, CPB1, MTMR11, LMNB1, CHST2, TSPAN8, SERPINA3, VARS1, P4HB, PITPNC1, MFHAS1, SYNJ2, DEGS1, ALG6, DPYSL3, SPON2, FCER1G, CD2,
HPN, SLC2A4RG, TRMT5, IGSF6, RAB20, PUF60, SLC6A6, XCL1, COL18A1, YBX3, MMP7, CD74, EPHB2, ENPP4, AGRN, HOMER2, CXCR4, KDM5D, CRISPLD2, SCUBE2, FBP1, CTBP1, PIP4K2A, MYBL1, KCNN2,
CPVL, FAAH, POMGNT1, PAGE4, CENPB, NSD2, ARHGAP26, MPI, RAB27A, CDC42BPB, KRT2, ROGDI, VWA1, AZGP1, MSN, LDLRAP1, SLC39A1, GGA1, LRRC47, ZMIZ2, DEPDC1, MEX3D, CALML5, TEAD4, LCK,
TLR4, MICAL2, TMPRSS2, NELL2, USP5, BIRC5, PTBP1, MANSC1, CDC20, SLC25A14, YARS1, FCGRT, ITGB3, FCN1, GALNT6, PLA2G7, ATP6V0E2, CNPY3, PNKP, ASCL1, SLC47A1, AMD1, CTSW, GZMH, MOCOS
